HJURP
Homo sapiens, Harmonizome dataset CM4AI KOLF21J CRISPRi Gene Perturbation Atlas

Holliday junction recognition protein.  (NCBI Entrez Gene Database, 55355)

Set type: gene perturbation
Association: gene-gene perturbation associations by differential expression of gene A following perturbation of gene B
Measurement: gene expression by RNA-seq

Increased expression (311):
MYT1L, TINCR, MMD2, COL12A1, XKR7, TMEM196, WDR5B, CSGALNACT1, RIPK4, PNPLA1, MUC16, TRIM54, CCDC13, IRF8, TMEM176A, MAGEA4, LRRC36, S1PR5, MYH11, SYNPO2L, RPRML, FLRT1, PHETA1, RASSF6, B3GNT3,
ENGASE, LRRC61, NPB, INSL6, STYXL2, MSMP, SPMIP2, SMC1B, NAPSA, ADAM32, SPHK1, HLA-DPA1, GFRA3, LGALS4, SLC39A12, SSTR1, PGBDF, ZNF467, SLC46A1, SERPINA10, BTN3A3, CD7, LAX1, ALG1L2, SCGN,
TNFSF4, NIPSNAP3B, UPK3B, TMPRSS11A, ROBO4, SP5, SLC37A2, HSBP1L1, CR1, SFTPB, FAM194C, ABI3BP, LCN15, ARRDC2, RGPD4, PRSS36, KCNE4, HEPHL1, SERF1B, IQCJ, CCDC68, TGFB3, CDKN2D, AIFM3, HSD3B7,
LILRB3, RSPO3, MID2, SPINT3, CD68, TMEM278, BGN, NHLH2, ST6GALNAC1, PNLIPRP1, PKD2L1, MLN, MYEOV, THBS3, ZNF442, HSH2D, RNF183, ASIC1, GDF6, DDC, NFIX, LY6S, ADAMTSL4-AS2, TNS1-AS1, MAP3K4-AS1,
AGA-DT, LOC124904542, FYB2, CPHXL, CPLANE2, CCDC163, LRATD1, GUCY1A1, GGTA1, MGLL, RBM44, GLIPR1L1, FAM43A, TNFRSF18, ERVFRD-1, C4orf17, PCDHB13, IL15RA, FOXD1, SCRG1, IZUMO1, DDX47, SYCP1, MEP1B, NTRK2,
SCN10A, COL6A3, PRR4, NPFF, CFAP43, SLC9A3, MC1R, MIA, LEF1, RSPH14, IL5, CCDC92, HCN3, TMCO2, IDO2, LOX, PRR22, PAOX, CDHR2, LRRIQ3, SLC11A1, CREG2, PEBP4, HSD17B8, CYS1,
COX6A2, ENTPD8, ENTPD3, PCDHGA5, PCDHGA1, RASGRP3, SERPINA5, HSPA1L, AQP5, ITLN2, ANKRD31, ARL11, HSPB2, ZMYND12, GBA3, STAB2, EBF3, FNDC9, IGFBP1, GHDC, SLC14A2, NLRC3, LYG2, IL19, SSC5D,
ADAP1, SPATA16, SPATA12, EXD1, LAMB3, FAM151A, ADAM12, LMX1B, MAP1A, FBXO15, SMPD1, FCER1G, CCDC172, OR52N2, NOTCH4, RIBC2, ZCCHC12, EMILIN1, EPGN, FBXL22, ILDR2, PTPN22, MESP2, CFAP61, MAT1A,
IP6K3, TMEM33, OR4D1, DND1, MOK, TMEM200B, DISP2, SULT1C4, TRPM1, FRMPD2, FAM81B, AMDHD1, EMCN, ANPEP, IL17B, EPN3, SLC8A3, CCDC87, LRRC31, C10orf90, ZBED8, FAM161B, CAMK1G, CYSRT1, METTL21C,
LAMP3, ZBBX, ZNF804A, GPRASP1, PSORS1C2, ABRA, SLC22A9, CD38, CD36, CARD6, LPAR5, TMED6, IRX4, AGPAT3, RBP2, PSTPIP1, SGK2, VWC2, CLPSL1, CYP4Z1, GH1, SLC30A10, TRIL, METTL27, H2BC7,
SEMA6C, TNPO3, ADGRA2, MAP1LC3A, FAM156A, PDZK1, KCTD18, WHAMM, KDM6A, PRKG1, CHCHD4, ANKRD13B, HEATR5B, RNF207, NDUFB6, STAU1, SLC35D2, RGS12, PTPN14, TNFRSF11B, HS1BP3, ARHGDIA, BBS9, ZSWIM1, IQCE,
LAMTOR2, ZFP62, CFL1, MNS1, CBS, LASP1NB, CER1, WASF3, RAD23B, ZNF646, SEPTIN4, CCNG1, FNIP2, PLAA, YIF1A, ZNF623, AKT1S1, KLF12, GTPBP3, TYK2, DAB1, PRKACA, TSR2, ASPM, SAFB2,
KLHDC10, SPAG9, ADGRB3, SBF2, VPS25, TRPM6, DNAJB2, TPM3, MCC, MARCHF2, CIC

Decreased expression (121):
- STX1A (syntaxin 1A)
- OGDHL (oxoglutarate dehydrogenase L)
- ZFP30 (ZFP30 zinc finger protein)
- SLC16A3 (solute carrier family 16 member 3)
- DACT1 (dishevelled binding antagonist of beta catenin 1)
- NEFL (neurofilament light chain)
- NBPF9 (NBPF member 9)
- ZKSCAN2 (zinc finger with KRAB and SCAN domains 2)
- ZNF552 (zinc finger protein 552)
- BAG3 (BAG cochaperone 3)
- IL23A (interleukin 23 subunit alpha)
- HRC (histidine rich calcium binding protein)
- MYT1 (myelin transcription factor 1)
- GPNMB (glycoprotein nmb)
- CADM3 (cell adhesion molecule 3)
- TRMT10A (tRNA methyltransferase 10A)
- OTOGL (otogelin like)
- KCNAB1 (potassium voltage-gated channel subfamily A regulatory beta subunit 1)
- TRIB3 (tribbles pseudokinase 3)
- SPMIP4 (sperm microtubule inner protein 4)
- CDNF (cerebral dopamine neurotrophic factor)
- PTX3 (pentraxin 3)
- RAB9B (RAB9B, member RAS oncogene family)
- FGFR3 (fibroblast growth factor receptor 3)
- ZSCAN22 (zinc finger and SCAN domain containing 22)
- LCN10 (lipocalin 10)
- CDX4 (caudal type homeobox 4)
- ADAMTS5 (ADAM metallopeptidase with thrombospondin type 1 motif 5)
- PDE6G (phosphodiesterase 6G)
- RNF6 (ring finger protein 6)
- CIART (circadian associated repressor of transcription)
- MYBL1 (MYB proto-oncogene like 1)
- ZNF174 (zinc finger protein 174)
- IKZF1 (IKAROS family zinc finger 1)
- ARHGEF6 (Rac/Cdc42 guanine nucleotide exchange factor 6)
- RIN3 (Ras and Rab interactor 3)
- SNX33 (sorting nexin 33)
- PLET1 (placenta expressed transcript 1)
- RRH (retinal pigment epithelium-derived rhodopsin homolog)
- CEL (carboxyl ester lipase)
- EPHA8 (EPH receptor A8)
- SLA2 (Src like adaptor 2)
- GARIN2 (golgi associated RAB2 interactor family member 2)
- WDR91 (WD repeat domain 91)
- ZNF71 (zinc finger protein 71)
- MMAA (metabolism of cobalamin associated A)
- PPOX (protoporphyrinogen oxidase)
- PATL2 (PAT1 homolog 2)
- CASKIN1 (CASK interacting protein 1)
- EID2B (EP300 interacting inhibitor of differentiation 2B)
- FAM50A (family with sequence similarity 50 member A)
- FBXL3 (F-box and leucine rich repeat protein 3)
- TENT2 (terminal nucleotidyltransferase 2)
- MAST3 (microtubule associated serine/threonine kinase 3)
- DBN1 (drebrin 1)
- BACH2 (BACH transcriptional regulator 2)
- KCNH8 (potassium voltage-gated channel subfamily H member 8)
- MIA3 (MIA SH3 domain ER export factor 3)
- CCNG2 (cyclin G2)
- GNPDA1 (glucosamine-6-phosphate deaminase 1)
- MMP14 (matrix metallopeptidase 14)
- ANKRD35 (ankyrin repeat domain 35)
- CYP39A1 (cytochrome P450 family 39 subfamily A member 1)
- TMEM221 (transmembrane protein 221)
- ZNF630 (zinc finger protein 630)
- FRAT2 (FRAT regulator of Wnt signaling pathway 2)
- TMEM223 (transmembrane protein 223)
- PILRB (paired immunoglobin like type 2 receptor beta)
- CCDC9 (coiled-coil domain containing 9)
- FAM241A (family with sequence similarity 241 member A)
- EFCAB7 (EF-hand calcium binding domain 7)
- SAXO1 (stabilizer of axonemal microtubules 1)
- TCL1A (TCL1 family AKT coactivator A)
- RAB17 (RAB17, member RAS oncogene family)
- LIAT1 (ligand of ATE1)
- STK39 (serine/threonine kinase 39)
- GREB1L (GREB1 like retinoic acid receptor coactivator)
- PRCC (proline rich mitotic checkpoint control factor)
- AURKAIP1 (aurora kinase A interacting protein 1)
- CHCHD2 (coiled-coil-helix-coiled-coil-helix domain containing 2)
- MRPS6 (mitochondrial ribosomal protein S6)
- STK38 (serine/threonine kinase 38)
- CFAP77 (cilia and flagella associated protein 77)
- VARS2 (valyl-tRNA synthetase 2, mitochondrial)
- CFAP20 (cilia and flagella associated protein 20)
- MEIOC (meiosis specific with coiled-coil domain)
- SLC25A33 (solute carrier family 25 member 33)
- TRMT1 (tRNA methyltransferase 1)
- MRPL50 (mitochondrial ribosomal protein L50)
- SLC39A10 (solute carrier family 39 member 10)
- RPL5 (ribosomal protein L5)
- MRAP2 (melanocortin 2 receptor accessory protein 2)
- SEC22A (SEC22 homolog A, vesicle trafficking protein)
- MCFD2 (multiple coagulation factor deficiency 2, ER cargo receptor complex subunit)
- CCDC47 (coiled-coil domain containing 47)
- ST14 (ST14 transmembrane serine protease matriptase)
- NDFIP1 (Nedd4 family interacting protein 1)
- GRPEL2 (GrpE like 2, mitochondrial)
- CTSB (cathepsin B)
- TMEM126A (transmembrane protein 126A)
- PIAS4 (protein inhibitor of activated STAT 4)
- EZH2 (enhancer of zeste 2 polycomb repressive complex 2 subunit)
- RAB3B (RAB3B, member RAS oncogene family)
- DPYSL4 (dihydropyrimidinase like 4)
- RABIF (RAB interacting factor)
- KHDC4 (KH domain containing 4, pre-mRNA splicing factor)
- RND1 (Rho family GTPase 1)
- ZFTRAF1 (zinc finger TRAF-type and ring finger containing 1)
- PCSK2 (proprotein convertase subtilisin/kexin type 2)
- PRSS35 (serine protease 35)
- ASAH1 (N-acylsphingosine amidohydrolase 1)
- COL13A1 (collagen type XIII alpha 1 chain)
- FBLN2 (fibulin 2)
- RAC1 (Rac family small GTPase 1)
- HTATIP2 (HIV-1 Tat interactive protein 2)
- HJURP (Holliday junction recognition protein)
- SUFU (SUFU negative regulator of hedgehog signaling)
- SOS1 (SOS Ras/Rac guanine nucleotide exchange factor 1)
- BCL10 (BCL10 immune signaling adaptor)
- RAB23 (RAB23, member RAS oncogene family)
- WDR82 (WD repeat domain 82)
